Organism: Homo sapiens
Source: CM4AI KOLF21J CRISPRi Gene Perturbation Atlas, Harmonizome

Up-regulated genes (208):
TBC1D28, TWIST1, THEM5, RREB1, FGF20, CD14, MEPE, ANAPC13, SMPD3, GLOD4, SLC16A11, LY86, IP6K3, CD6, EEF1D, DLG3, NAPSA, MOB4, BSX, BUB3, HELT, LEP, TNFRSF13B, TRIM73, HORMAD1,
DNAI1, GADL1, CYP17A1, ARRDC2, LRRC32, SLC36A3, TMPRSS11A, INHBC, SKIC2, VWF, SYCE3, MYH13, MYEOV, FETUB, VPS13A, ABHD16A, ZNF577, ITIH2, FRMPD2, CCER2, ENTPD2, SFTPB, EXOC3L1, LOC124905976, WNT10B,
B3GAT3, SAG, CHST5, ANKRD33, MS4A6E, MCHR1, HKDC1, HTR3E, ABCG5, P2RX2, AGAP2, NANOS3, EIF2D, CBLIF, GZMM, SLC5A7, SULT1A4, ATP5MGL, CIAO2B, NEFM, SERPINA5, LAMP3, NPAS4, BTBD16, GJA4,
ALDH8A1, PCDHGB4, KHDC1L, MASP2, RGCC, CSF1R, TMEM201, BIN2, CD48, CTAGE4, SLC1A4, SPEF1, ZNF600, MAOA, DYNLT2, PLEKHA4, TRPC5OS, NMUR1, LY6K, ADGB, SPATA25, AP2M1, TBX22, FNDC7, SPTLC2,
IHO1, HLA-DPA1, ADAM18, SLC22A9, GIPC3, GPD1, HES2, TOR2A, RRM2B, GHRHR, CGA, PCDHGA4, FAM180A, MAN2B1, ANXA2R, CRHBP, ACR, FGG, SMARCB1, CFAP206, SLC9D1, TTC19, DUSP5, TBX15, CRX,
PIWIL1, RERGL, PSAPL1, APOC2, PADI4, SLC20A1, ABCA4, ITGB2, GATA2, SLC22A11, REP15, ECEL1, DRC5, HEATR4, PCDHGA8, MT1M, TEX38, ALOXE3, DPPA3, ARHGDIB, ZMYND10, UPF2, PHYH, ZFP28, GLT6D1,
SARDH, LAMB3, ZNF717, MAGEB17, SCP2, KCNU1, MLYCD, RBM15, PRF1, CXXC5, PIK3R6, NPIPB13, ENPP6, ZPLD1, HSPB6, CIMAP1D, AREG, VMP1, CALCA, DHRS9, P2RX1, GJA10, FCAR, UTP25, KRT80,
TGM1, CD36, CRACDL, CHADL, TEX29, FGD5, RAPGEF5, OVOL3, CAPN8, ADGRG7, ZP1, WFDC8, FAM25C, FOXP3, NDST4, NPIPA3, HHLA1, SRPK3, CD53, CTXN2, CLCNKA, SAMD7, GOLGA6B, RIGI, SDR16C5,
PIGZ, ENAH, HUS1B, CFP, TAS2R13, XCL1, TRAPPC3L, NPIPB15

Silenced gene: MYT1
